Organism: Homo sapiens
Source: Harmonizome dataset Tahoe Therapeutics Tahoe 100M Perturbation Atlas
Set type: drug perturbation
Association: gene-drug perturbation associations by differential expression of gene following drug perturbation
Measurement: gene expression by RNA-seq

Increased expression (100):
- GPC6 (glypican 6)
- IGF2 (insulin like growth factor 2)
- PLCB1 (phospholipase C beta 1)
- ITGAV (integrin subunit alpha V)
- IGFBP1 (insulin like growth factor binding protein 1)
- PAWR (pro-apoptotic WT1 regulator)
- ANKRD1 (ankyrin repeat domain 1)
- ENAH (ENAH actin regulator)
- SAMD4A (sterile alpha motif domain containing 4A)
- VCL (vinculin)
- APOB (apolipoprotein B)
- LRMDA (leucine rich melanocyte differentiation associated)
- SLC38A2 (solute carrier family 38 member 2)
- GPAM (glycerol-3-phosphate acyltransferase, mitochondrial)
- FOXP1 (forkhead box P1)
- CLEC16A (C-type lectin domain containing 16A)
- LMCD1 (LIM and cysteine rich domains 1)
- TNS3 (tensin 3)
- LCOR (ligand dependent nuclear receptor corepressor)
- TNFSF14 (TNF superfamily member 14)
- NEDD4L (NEDD4 like E3 ubiquitin protein ligase)
- SORL1 (sortilin related receptor 1)
- PLOD2 (procollagen-lysine,2-oxoglutarate 5-dioxygenase 2)
- TGFBI (transforming growth factor beta induced)
- MSI2 (musashi RNA binding protein 2)
- ARHGAP9 (Rho GTPase activating protein 9)
- EIF4G3 (eukaryotic translation initiation factor 4 gamma 3)
- PDLIM5 (PDZ and LIM domain 5)
- ABTB2 (ankyrin repeat and BTB domain containing 2)
- DNAH17 (dynein axonemal heavy chain 17)
- CYP24A1 (cytochrome P450 family 24 subfamily A member 1)
- CTSB (cathepsin B)
- IGF1R (insulin like growth factor 1 receptor)
- SKIL (SKI like proto-oncogene)
- PTPRK (protein tyrosine phosphatase receptor type K)
- HIVEP2 (HIVEP zinc finger 2)
- SMAD3 (SMAD family member 3)
- MBNL2 (muscleblind like splicing regulator 2)
- RNF213 (ring finger protein 213)
- IGF2BP2 (insulin like growth factor 2 mRNA binding protein 2)
- DOCK4 (dedicator of cytokinesis 4)
- DSPP (dentin sialophosphoprotein)
- LGR5 (leucine rich repeat containing G protein-coupled receptor 5)
- SLC20A2 (solute carrier family 20 member 2)
- KYNU (kynureninase)
- CRIM1 (cysteine rich transmembrane BMP regulator 1)
- EXT1 (exostosin glycosyltransferase 1)
- IMMP2L (inner mitochondrial membrane peptidase subunit 2)
- TXNRD1 (thioredoxin reductase 1)
- MRTFA (myocardin related transcription factor A)
- LPP (LIM domain containing preferred translocation partner in lipoma)
- LIMS1 (LIM zinc finger domain containing 1)
- SMURF2 (SMAD specific E3 ubiquitin protein ligase 2)
- DHRS2 (dehydrogenase/reductase 2)
- MTHFD1L (methylenetetrahydrofolate dehydrogenase (NADP+ dependent) 1 like)
- SPIRE1 (spire type actin nucleation factor 1)
- ZNF644 (zinc finger protein 644)
- CDKAL1 (CDKAL1 threonylcarbamoyladenosine tRNA methylthiotransferase)
- PALLD (palladin, cytoskeletal associated protein)
- DST (dystonin)
- ALPK2 (alpha kinase 2)
- ATXN1 (ataxin 1)
- PTCHD4 (patched domain containing 4)
- ABCA5 (ATP binding cassette subfamily A member 5)
- GBE1 (1,4-alpha-glucan branching enzyme 1)
- GCLC (glutamate-cysteine ligase catalytic subunit)
- SYNE1 (spectrin repeat containing nuclear envelope protein 1)
- GLIS3 (GLIS family zinc finger 3)
- MYO1E (myosin IE)
- FAM107B (family with sequence similarity 107 member B)
- EEF2 (eukaryotic translation elongation factor 2)
- PRKCA (protein kinase C alpha)
- HNMT (histamine N-methyltransferase)
- ZMIZ1 (zinc finger MIZ-type containing 1)
- KLF6 (KLF transcription factor 6)
- GAREM1 (GRB2 associated regulator of MAPK1 subtype 1)
- AKR1C1 (aldo-keto reductase family 1 member C1)
- CADM1 (cell adhesion molecule 1)
- HSPD1 (heat shock protein family D (Hsp60) member 1)
- FILIP1L (filamin A interacting protein 1 like)
- RPLP0 (ribosomal protein lateral stalk subunit P0)
- CSGALNACT2 (chondroitin sulfate N-acetylgalactosaminyltransferase 2)
- JMJD1C (jumonji domain containing 1C)
- EXOC6B (exocyst complex component 6B)
- MALRD1 (MAM and LDL receptor class A domain containing 1)
- TPM1 (tropomyosin 1)
- ARL15 (ARF like GTPase 15)
- SLC2A3 (solute carrier family 2 member 3)
- SIK3 (SIK family kinase 3)
- AGO2 (argonaute RISC catalytic component 2)
- UBR4 (ubiquitin protein ligase E3 component n-recognin 4)
- AHR (aryl hydrocarbon receptor)
- TCIM (transcriptional and immune response regulator)
- CHD9 (chromodomain helicase DNA binding protein 9)
- ARID1B (AT-rich interaction domain 1B)
- GLIPR1 (GLI pathogenesis related 1)
- FHIT (fragile histidine triad diadenosine triphosphatase)
- SKI (SKI proto-oncogene)
- RSU1 (Ras suppressor protein 1)
- CLIC4 (CLIC family member 4)

Decreased expression (100):
AKAP12, SERPINA3, MT2A, GMDS, EHBP1, APOA2, SERPINA1, TM4SF1, HSP90B1, TMSB10, ASPH, TIMP1, EML4, ACSL4, A2M, TRIM26, GPC3, FBF1, FRMD5, MAML2, LYZ, ITPR2, HMGA1, ATP10A, ROBO1,
ELL2, NHSL1, TF, TFPI, ATP1B1, DCBLD2, FMNL2, PTMA, APOA1, NDRG1, ITIH2, AHSG, KIAA1217, NPR2, ITGA1, FN1, MARCKS, ARHGAP18, HSP90AA1, RRBP1, ARHGAP5, ZMYND8, HSP90AB1, PDGFB, HMGA2,
TBC1D8, CPE, SLC38A1, ATP1A4, CALR, NPAS2, PRAG1, SLC6A14, SESTD1, PDE4D, HSPA5, CCL20, RAPGEF5, PTTG1IP, IGFBP3, VEGFA, SPATS2L, SEC31A, VPS54, ISG15, H1-0, ARHGAP12, FABP1, PLA2G2A, CST3,
DOK6, APOE, TPM4, SCN9A, P4HA1, CP, RPS19, S100A9, RPS24, P4HB, ERGIC1, SCD, ERO1A, ITGA2, DDIT4, RBCK1, TMEM123, APOH, NUCKS1, RPS6KA3, OSMR, PEG10, UBE2D2, ZFP36L1, OSBPL10

Gene list: XRK3F2_HepG2/C3A
XRK3F2 perturbation in HepG2/C3A cell line (Tahoe Therapeutics)
